Organism: Homo sapiens
Source: Enrichr library Proteomics Drug Atlas 2023
Set type: proteins whose abundance changes after treatment with a compound
Resource: https://www.nature.com/articles/s41587-022-01539-0

Up-regulated or higher (147):
- ADCY10 (adenylate cyclase 10)
- ALG3 (ALG3 alpha-1,3- mannosyltransferase)
- ANKRD44 (ankyrin repeat domain 44)
- ARID5B (AT-rich interaction domain 5B)
- ARL6 (ARF like GTPase 6)
- ASF1B (anti-silencing function 1B histone chaperone)
- ATP9B (ATPase phospholipid transporting 9B)
- ATXN7L3 (ataxin 7 like 3)
- ATXN7L3B (ataxin 7 like 3B)
- B3GLCT (beta 3-glucosyltransferase)
- BSDC1 (BSD domain containing 1)
- CABLES2 (Cdk5 and Abl enzyme substrate 2)
- CACNA2D2 (calcium voltage-gated channel auxiliary subunit alpha2delta 2)
- CALM2 (calmodulin 2)
- CASTOR2 (cytosolic arginine sensor for mTORC1 subunit 2)
- CCDC9B (coiled-coil domain containing 9B)
- CDC37L1 (cell division cycle 37 like 1, HSP90 cochaperone)
- CDCA5 (cell division cycle associated 5)
- CEP128 (centrosomal protein 128)
- CHCHD4 (coiled-coil-helix-coiled-coil-helix domain containing 4)
- CHTF8 (chromosome transmission fidelity factor 8)
- CIAPIN1 (cytokine induced apoptosis inhibitor 1)
- CLNS1A (chloride nucleotide-sensitive channel 1A)
- CNNM4 (cyclin and CBS domain divalent metal cation transport mediator 4)
- CNTNAP3 (contactin associated protein family member 3)
- DAPK2 (death associated protein kinase 2)
- DCTN2 (dynactin subunit 2)
- DDTL (D-dopachrome tautomerase like)
- DENND5A (DENN domain containing 5A)
- DESI1 (desumoylating isopeptidase 1)
- DKK1 (dickkopf Wnt signaling pathway inhibitor 1)
- DONSON (DNA replication fork stabilization factor DONSON)
- DYNLL1 (dynein light chain LC8-type 1)
- ELFN1 (extracellular leucine rich repeat and fibronectin type III domain containing 1)
- ENO1 (enolase 1)
- ENTPD5 (ectonucleoside triphosphate diphosphohydrolase 5)
- ERBB3 (erb-b2 receptor tyrosine kinase 3)
- ERICH5 (glutamate rich 5)
- FAAH (fatty acid amide hydrolase)
- FAM177A1 (family with sequence similarity 177 member A1)
- FAT3 (FAT atypical cadherin 3)
- FAU (FAU ubiquitin like and ribosomal protein S30 fusion)
- FBXL15 (F-box and leucine rich repeat protein 15)
- FDX1 (ferredoxin 1)
- FUBP1 (far upstream element binding protein 1)
- FUNDC1 (FUN14 domain containing 1)
- GATD1 (glutamine amidotransferase class 1 domain containing 1)
- GCSH (glycine cleavage system protein H)
- GOSR2 (golgi SNAP receptor complex member 2)
- GPALPP1 (GPALPP motifs containing 1)
- GRB10 (growth factor receptor bound protein 10)
- HACD2 (3-hydroxyacyl-CoA dehydratase 2)
- HAUS7 (HAUS augmin like complex subunit 7)
- HDAC8 (histone deacetylase 8)
- HMGN3 (high mobility group nucleosomal binding domain 3)
- IDI1 (isopentenyl-diphosphate delta isomerase 1)
- INO80B (INO80 complex subunit B)
- JAK3 (Janus kinase 3)
- KIF21A (kinesin family member 21A)
- KLHL15 (kelch like family member 15)
- KLHL21 (kelch like family member 21)
- KMT2B (lysine methyltransferase 2B)
- MAPK7 (mitogen-activated protein kinase 7)
- METTL22 (methyltransferase 22, Kin17 lysine)
- MIEF1 (mitochondrial elongation factor 1)
- MREG (melanoregulin)
- MXRA7 (matrix remodeling associated 7)
- MYADM (myeloid associated differentiation marker)
- MYL6 (myosin light chain 6)
- NAPEPLD (N-acyl phosphatidylethanolamine phospholipase D)
- NASP (nuclear autoantigenic sperm protein)
- NEMP1 (nuclear envelope integral membrane protein 1)
- NES (nestin)
- NFU1 (NFU1 iron-sulfur cluster scaffold)
- NUP62 (nucleoporin 62)
- PAQR7 (progestin and adipoQ receptor family member 7)
- PCLAF (PCNA clamp associated factor)
- PCNX1 (pecanex 1)
- PEX5 (peroxisomal biogenesis factor 5)
- PFKFB1 (6-phosphofructo-2-kinase/fructose-2,6-biphosphatase 1)
- PIH1D1 (PIH1 domain containing 1)
- PIMREG (PICALM interacting mitotic regulator)
- PLAAT3 (phospholipase A and acyltransferase 3)
- POLH (DNA polymerase eta)
- POTEE (POTE ankyrin domain family member E)
- PPP1R2 (protein phosphatase 1 regulatory inhibitor subunit 2)
- PPP1R2B (PPP1R2 family member B)
- PPP2CA (protein phosphatase 2 catalytic subunit alpha)
- PPP3CC (protein phosphatase 3 catalytic subunit gamma)
- PRKRIP1 (PRKR interacting protein 1)
- PRPF38A (pre-mRNA processing factor 38A)
- PTMS (parathymosin)
- RAB6D (RAB6D, member RAS oncogene family)
- RAD23B (RAD23 nucleotide excision repair protein B)
- RBMX (RNA binding motif protein X-linked)
- RCN2 (reticulocalbin 2)
- RFWD3 (ring finger and WD repeat domain 3)
- RGL2 (ral guanine nucleotide dissociation stimulator like 2)
- RIPK4 (receptor interacting serine/threonine kinase 4)
- RNF220 (ring finger protein 220)
- RPAIN (RPA interacting protein)
- RPL17 (ribosomal protein L17)
- RPN2 (ribophorin II)
- RPS4Y1 (ribosomal protein S4 Y-linked 1)
- RTN4R (reticulon 4 receptor)
- RWDD1 (RWD domain containing 1)
- SELENOF (selenoprotein F)
- SELENOI (selenoprotein I)
- SELENOK (selenoprotein K)
- SET (SET nuclear proto-oncogene)
- SH3BGRL2 (SH3 domain binding glutamate rich protein like 2)
- SIRT7 (sirtuin 7)
- SLC16A10 (solute carrier family 16 member 10)
- SLC43A3 (solute carrier family 43 member 3)
- SLC5A3 (solute carrier family 5 member 3)
- SPC24 (SPC24 component of NDC80 kinetochore complex)
- ST13 (ST13 Hsp70 interacting protein)
- STEAP2 (STEAP2 metalloreductase)
- STRAP (serine/threonine kinase receptor associated protein)
- SUMO1 (small ubiquitin like modifier 1)
- SYAP1 (synapse associated protein 1)
- TANC2 (tetratricopeptide repeat, ankyrin repeat and coiled-coil containing 2)
- TBC1D22B (TBC1 domain family member 22B)
- TCHP (trichoplein keratin filament binding)
- TEN1 (TEN1 subunit of CST complex)
- TIMM29 (translocase of inner mitochondrial membrane 29)
- TJP1 (tight junction protein 1)
- TMC4 (transmembrane channel like 4)
- TMEM263 (transmembrane protein 263)
- TNNC2 (troponin C2, fast skeletal type)
- TP73 (tumor protein p73)
- TPBG (trophoblast glycoprotein)
- TPM2 (tropomyosin 2)
- TRIML2 (tripartite motif family like 2)
- TRMT112 (tRNA methyltransferase activator subunit 11-2)
- TSLIG3B (tRNA splicing ligase complex subunit 3B)
- TSPAN6 (tetraspanin 6)
- TTC7A (tetratricopeptide repeat domain 7A)
- U2AF2 (U2 small nuclear RNA auxiliary factor 2)
- UBE2T (ubiquitin conjugating enzyme E2 T)
- UBQLN2 (ubiquilin 2)
- VGF (VGF nerve growth factor inducible)
- VPS37B (VPS37B subunit of ESCRT-I)
- WDR20 (WD repeat domain 20)
- ZC3HAV1L (ZC3HAV1 like)
- ZNF444 (zinc finger protein 444)
- ZNF503 (zinc finger protein 503)

Down-regulated or lower (144):
- ZNF264 (zinc finger protein 264)
- SPHK2 (sphingosine kinase 2)
- SNAPIN (SNAP associated protein)
- DERL1 (derlin 1)
- WASF3 (WASP family member 3)
- RAET1G (retinoic acid early transcript 1G)
- COQ2 (coenzyme Q2, polyprenyltransferase)
- EPHX4 (epoxide hydrolase 4)
- COBLL1 (cordon-bleu WH2 repeat protein like 1)
- IFT172 (intraflagellar transport 172)
- TAF10 (TATA-box binding protein associated factor 10)
- B3GNT3 (UDP-GlcNAc:betaGal beta-1,3-N-acetylglucosaminyltransferase 3)
- WIPF3 (WAS/WASL interacting protein family member 3)
- MIIP (migration and invasion inhibitory protein)
- ERCC6L2 (ERCC excision repair 6 like 2)
- ABCC10 (ATP binding cassette subfamily C member 10)
- ZC3H12A (zinc finger CCCH-type containing 12A)
- ALDOA (aldolase, fructose-bisphosphate A)
- ELF2 (E74 like ETS transcription factor 2)
- KLC1 (kinesin light chain 1)
- CNTROB (centrobin, centriole duplication and spindle assembly protein)
- AZGP1 (alpha-2-glycoprotein 1, zinc-binding)
- ANAPC10 (anaphase promoting complex subunit 10)
- TUFT1 (tuftelin 1)
- DNASE2 (deoxyribonuclease 2, lysosomal)
- RP9 (RP9 pre-mRNA splicing factor)
- PIGX (phosphatidylinositol glycan anchor biosynthesis class X)
- HM13 (histocompatibility minor 13)
- WDR25 (WD repeat domain 25)
- R3HDM2 (R3H domain containing 2)
- PCGF6 (polycomb group ring finger 6)
- GJC1 (gap junction protein gamma 1)
- CCN2 (cellular communication network factor 2)
- SLC6A8 (solute carrier family 6 member 8)
- SCO1 (synthesis of cytochrome C oxidase 1)
- RGL3 (ral guanine nucleotide dissociation stimulator like 3)
- BAHCC1 (BAH domain and coiled-coil containing 1)
- AP4S1 (adaptor related protein complex 4 subunit sigma 1)
- NOP10 (NOP10 ribonucleoprotein)
- CENPT (centromere protein T)
- FSD1L (fibronectin type III and SPRY domain containing 1 like)
- OGDHL (oxoglutarate dehydrogenase L)
- NEB (nebulin)
- LYSMD2 (LysM domain containing 2)
- YDJC (YdjC chitooligosaccharide deacetylase homolog)
- PREX1 (phosphatidylinositol-3,4,5-trisphosphate dependent Rac exchange factor 1)
- TMEM63A (transmembrane protein 63A)
- ALAS1 (5'-aminolevulinate synthase 1)
- MYH15 (myosin heavy chain 15)
- EML3 (EMAP like 3)
- RNASEH1 (ribonuclease H1)
- SUMF1 (sulfatase modifying factor 1)
- MEX3A (mex-3 RNA binding family member A)
- HLA-A (major histocompatibility complex, class I, A)
- CD58 (CD58 molecule)
- KIFC3 (kinesin family member C3)
- MDK (midkine)
- MRPL50 (mitochondrial ribosomal protein L50)
- UBE2C (ubiquitin conjugating enzyme E2 C)
- POMP (proteasome maturation protein)
- KCTD1 (potassium channel tetramerization domain containing 1)
- CIAO3 (cytosolic iron-sulfur assembly component 3)
- TJP3 (tight junction protein 3)
- NDFIP1 (Nedd4 family interacting protein 1)
- MAPKBP1 (mitogen-activated protein kinase binding protein 1)
- DDA1 (DET1 and DDB1 associated 1)
- MTHFSD (methenyltetrahydrofolate synthetase domain containing)
- NAAA (N-acylethanolamine acid amidase)
- ICAM1 (intercellular adhesion molecule 1)
- S100A3 (S100 calcium binding protein A3)
- TRIAP1 (TP53 regulated inhibitor of apoptosis 1)
- SULT1C2 (sulfotransferase family 1C member 2)
- LTBR (lymphotoxin beta receptor)
- YIF1A (Yip1 interacting factor homolog A, membrane trafficking protein)
- FZD3 (frizzled class receptor 3)
- SCAF4 (SR-related CTD associated factor 4)
- S100A6 (S100 calcium binding protein A6)
- MBLAC2 (metallo-beta-lactamase domain containing 2)
- KIAA1958 (KIAA1958)
- RNASEL (ribonuclease L)
- DOLK (dolichol kinase)
- SLC67A1 (solute carrier family 67 member 1)
- TLR9 (toll like receptor 9)
- PPIP5K1 (diphosphoinositol pentakisphosphate kinase 1)
- ERCC8 (ERCC excision repair 8, CSA ubiquitin ligase complex subunit)
- KAT6B (lysine acetyltransferase 6B)
- TTN (titin)
- ARSD (arylsulfatase D)
- HMGXB4 (HMG-box containing 4)
- WRAP73 (WD repeat containing, antisense to TP73)
- LSM11 (LSM11, U7 small nuclear RNA associated)
- ZNF721 (zinc finger protein 721)
- PCNX3 (pecanex 3)
- COL6A2 (collagen type VI alpha 2 chain)
- CDK11A (cyclin dependent kinase 11A)
- MED22 (mediator complex subunit 22)
- VGLL4 (vestigial like family member 4)
- MYO1G (myosin IG)
- IFI30 (IFI30 lysosomal thiol reductase)
- CCDC90B (coiled-coil domain containing 90B)
- BAG3 (BAG cochaperone 3)
- SEMA3A (semaphorin 3A)
- TMEM39A (transmembrane protein 39A)
- SHKBP1 (SH3KBP1 binding protein 1)
- LOXL2 (lysyl oxidase like 2)
- ADCK1 (aarF domain containing kinase 1)
- RFX7 (regulatory factor X7)
- PECR (peroxisomal trans-2-enoyl-CoA reductase)
- EFNB1 (ephrin B1)
- ZC3HAV1 (zinc finger CCCH-type containing, antiviral 1)
- SERF2 (small EDRK-rich factor 2)
- TULP3 (TUB like protein 3)
- ZMYND19 (zinc finger MYND-type containing 19)
- ZDHHC23 (zDHHC palmitoyltransferase 23)
- OBSL1 (obscurin like cytoskeletal adaptor 1)
- SYDE1 (synapse defective Rho GTPase activating protein 1)
- BOLA1 (bolA family member 1)
- P3H2 (prolyl 3-hydroxylase 2)
- PARPBP (PARP1 binding protein)
- PLD6 (phospholipase D family member 6)
- PIP (prolactin induced protein)
- AGAP3 (ArfGAP with GTPase domain, ankyrin repeat and PH domain 3)
- CYBA (cytochrome b-245 alpha chain)
- FN1 (fibronectin 1)
- GATC (glutamyl-tRNA amidotransferase subunit C)
- UCHL5 (ubiquitin C-terminal hydrolase L5)
- DPF1 (double PHD fingers 1)
- LYPLA2 (lysophospholipase 2)
- MCM9 (minichromosome maintenance 9 homologous recombination repair factor)
- ANKRD12 (ankyrin repeat domain 12)
- MPDU1 (mannose-P-dolichol utilization defect 1)
- ENTPD2 (ectonucleoside triphosphate diphosphohydrolase 2)
- MPV17 (mitochondrial inner membrane protein MPV17)
- XTBD1 (XRN2 binding domain containing 1)
- PLAU (plasminogen activator, urokinase)
- SLC35B1 (solute carrier family 35 member B1)
- BOD1 (biorientation of chromosomes in cell division 1)
- SHC1 (SHC adaptor protein 1)
- TMEM222 (transmembrane protein 222)
- ZNF316 (zinc finger protein 316)
- ZNF624 (zinc finger protein 624)
- ESYT2 (extended synaptotagmin 2)
- POLR2M (RNA polymerase II subunit M)
- KLF10 (KLF transcription factor 10)

Gene list: Thymidine
